TAAR6 knockdown 96h MCF7
Homo sapiens, Enrichr library L1000 Kinase and GPCR Perturbations

Set type: genes differentially expressed after knockdown, knockout, mutation or overexpression of the named gene
Resource: https://clue.io/

Up-regulated or higher (300):
GLRA2 ANGEL2 C8G SERPINB10 BBS7 MRPL35 CDC23 TUBGCP2 SPAG6 SLCO5A1 MANEA R3HDM1 SSX7 SLC4A5 RFX1 ANKRD53 TFR2 DRC11 CHAF1B RMI1 KCND1 GPR68 FFAR3 LINC01565 SLCO2B1
APOOL CD209 KIAA0087 RBFA LZTS1 OPN1SW IL22 BBS10 CCDC69 KSR1 MRPS15 GGT5 CPT2 DDB1 SAMHD1 TMEM238L ZNHIT6 AIMP2 GJA3 NTN3 TRDV3 FAM182A NR0B2 PHF3 LYVE1
EFNA3 HTR1A H2BC11 H2AJ SUPT7L POLR2A TSC22D3 NDUFA5 RORB REPS1 ADORA1 ATXN3 HUNK YJU2 MRPS18B APOL3 CCT3 NMT1 MYO9B CASP2 DAPK2 NGB NPC2 CD300C E2F2
LOC92249 MCOLN1 METTL5 CLOCK SDHB HTR7 SMAD2 PMM1 KPLCE NR5A1 C11orf58 TFAP2A PSMD5 MRPS11 AMBN IFT54 ZFAND6 CD22 MOGAT2 GAGE1 HMBS MATN4 INTS9 ADAMTS8 BRF2
ADGRD2 UNC93A UROD CFLAR PLA2G5 VAMP4 OR5I1 STARD8 GLRX3 HOXD10 HDAC11 NDUFV2 CCPG1 PDHX RPUSD2 BCL2L10 CRYL1 SLC35A1 TAPT1 CYP2D6 GAD2 NUP205 HOXC8 SOX14 KCNMB3
OXT EFNB1 MCTP2 PAK4 RGS9 HCG26 TRMT9B FAM114A2 HEATR1 THAP3 IKZF2 VWA8 ZBTB16 SMPDL3B OSBP2 STAG3L4 IRF5 CADM3 SPEF1 MPC2 SLC24A1 IBTK THRB PRRG3 RPL23A
UMOD OTOF CCL27 KIAA0319L MRPL34 DNAJB4 TIMM44 SAXO6 ABCD1 IARS2 CNKSR2 C1orf35 LONP2 AATF HNF4A NMUR1 CACNA1I SNAP23 ATP12A TTC23 RASL10A ATP6V1B1 ARFGAP3 DLEC1 TMEM212
CLCN2 FAM114A1 EIF4H LIPC KXD1 BFSP1 KIAA0485 LINS1 SIRT5 TBCE HOXB3 TTC39A RMND5B CRKL HCN4 KLHL22 STAM2 RABGGTB BNIP3 LILRA5 RIOK3 WIPF2 STX11 CRYZ NPHS2
POU2F1 GGH ZNF692 CCDC25 ST8SIA3 SMIM2 SCAF4 NEURL1 MRPS14 TAAR3P EFCAB6 CYSLTR2 RPLP0 PAPPA2 NFS1 SLC8B1 TNIP3 CCDC88C ATR EPS15L1 CEBPD NDUFB7 SLC25A46 CYP11A1 CTAGE9
CDKAL1 FLJ11710 BCAT1 POU6F2 KALRN TXNL4A TMEM243 C1orf21 MCHR1 PDSS2 HR44 SNAPC5 CAMK4 PTGER1 UST NCR1 AGTR2 CTC1 A4GALT LAMC3 LOC100507619 UTP11 ELP1 CEBPE C5AR2
AZI2 PRDM10 LEPR IQCH FZD7 ZBTB22 ZNF226 PPIAL4A CC2D2B KLRF1 MTOR LINC02249 GABRB2 VPS13B SLC19A2 IFI44L RGS14 ST20 TMEM106C YIPF4 GPR173 GNG13 PHYHIP VNN2 NFKBIB
HOXD11 PPP4R4 ITGB1BP1 SLC6A5 ACSM1 CLEC4M NPY2R MASP2 LRCH4 ASL QTRT1 BAIAP2 DAP3 ANKHD1 KCNC2 EVA1B VAV3 AMACR CPVL SLC4A1 PPRC1 PMS2P1 FARS2 SNX13 MRPS10

Down-regulated or lower (300):
ABCF3, ADARB2, AFF2, AGO2, AK5, AKAP10, AKR7A2, ANKRD34C, AP1S1, APBA1, APOBEC2, ARF3, ARHGAP1, ARMC7, ART3, ATG4B, ATP2B3, ATXN3L, BAX, BBC3, BCL7C, BLVRA, BMP2K, BOP1, BRD9,
CA5BP1, CACNG4, CARD9, CBX2, CCDC121, CCDC30, CCDC70, CCDC87, CDH18, CDK17, CDK3, CDKN2A-AS1, CDKN2D, CHMP4A, CIITA, CLUL1, COPS7B, CPLANE1, CREB1, CRNN, CTSZ, CUL2, CUZD1, CYBA, DCLK2,
DDA1, DENND3, DKFZP434A062, DLEU1, DMWD, DNAJA4, DNAJB5, DNAJC6, DNM2, DPF1, DPF2, DTNA, DVL3, E2F4, EIF4EBP2, ELL, EMC9, ENDOU, ENO3, EPM2A, ERF, EXOSC4, F12, FAM131B, FANCA,
FGF23, FGF5, FOXB1, FOXH1, FOXN3-AS2, FTCD, GAB1, GABRQ, GEMIN8, GHRH, GIGYF2, GJB4, GJC2, GNAI2, GNAT1, GNG3, GNRH1, GPR65, GPSM3, GRAP2, GRIN2A, GRIP1, GRM7, GRP, GSDMD,
GSN-AS1, H3C7, HABP4, HAPLN2, HDAC1, HDAC4, HGH1, HIPK1, HMGXB3, HOXD9, ICMT, IFRD2, INE1, ITGA5, ITGB4, KATNB1, KCNB2, KCNC3, KCNH1, KCNV1, KIAA0319, KIR2DS2, KIR2DS5, KIR3DL1, KLRA1P,
KRT84, LDB3, LEMD3, LIMK1, LIMS2, LOC100130331, LOC100505960, LOC284244, LRP1B, LRRC41, LRRFIP2, LSM12, LTBR, LYPLA1, LYPLA2P1, LZTR1, MAGEA11, MAP4K5, MAPRE3, MED16, MGAT4B, MGAT5, MLN, MMP27, MOBP,
MRTFA, MSL2, MTERF3, MTHFR, MYO1C, NAA15, NAT8B, NCKIPSD, NDUFAF5, NDUFS7, NDUFS8, NFKB1, NFKB2, NFKBIA, NIPSNAP3B, NOC2L, NRG1, NUDT7, ODC1, OPA3, OR2J2, OR3A1, OR7E156P, OSBPL7, P2RY10,
PACC1, PAFAH1B1, PARP8, PAX7, PBRM1, PCDHA2, PCDHGA3, PDE6A, PDK2, PHF11, PHLDB1, PHOX2A, PI4KB, PIAS4, PITPNA, PKM, PLEKHM1, PLPPR4, PMCH, POLG2, POLRMT, POMT2, POU3F3, PPFIA2, PPP2R1A,
PPP5C, PRKACA, PRKAG2, PRLH, PROZ, PRR7, PTGER4, RAB40B, RALGDS, RANBP3, RBM5, RBMY2FP, RGR, RHOT2, RNF13, RNF220, RNPEPL1, RPL32, RPL35A, RPS4X, RSPH6A, RSU1, RXRB, S100G, SAFB,
SCNN1G, SDHA, SEPTIN9, SH3BGRL3, SIPA1, SLC35C1, SLC67A2, SMYD5, SNAI1, SNCB, SNTA1, SNX29, SOCS7, SORBS3, SPAG11A, SPAM1, SPHK2, SPRED2, SPRING1, STEEP1, STX17, STYK1, SULT4A1, SUZ12, TACR2,
TAF7, TAF7L, TAOK2, TBC1D10B, TBC1D29P, TCL6, TES, TGIF2, TLX2, TMEM123, TMEM151B, TMPRSS4, TNP2, TOP3A, TOP3B, TP53AIP1, TRBV10-2, TREM2, TRPA1, TRPC4AP, TSSC4, TSSK2, TWF2, UBE2W, UBE3C,
UBR4, UCP3, ULBP1, UROS, USP8, VCL, VIP, WDR18, WNT8B, WSCD2, XPA, YTHDF3, ZBTB17, ZBTB48, ZBTB7A, ZDHHC3, ZFHX3, ZFP64, ZKSCAN3, ZNF154, ZNF202, ZNF282, ZNF324, ZNF557, ZNF747
